BRD-K12079898_-666_A375_6.0_h_10.0_um
Homo sapiens, Harmonizome dataset LINCS L1000 CMAP Signatures of Differentially Expressed Genes for Small Molecules

Set type: small molecule perturbation
Association: gene-small molecule associations by differential expression of gene following small molecule perturbation
Measurement: gene expression by L1000 assay

Increased expression (14):
HMOX1 NQO1 MMD GDF15 CHI3L2 TBC1D9 ACTN1 HSPA6 SLC7A11 HSPH1 CYP1B1 TXNRD1 GCLM SQSTM1

Decreased expression (13):
- PTCH1 (patched 1)
- CCND2 (cyclin D2)
- ZIC1 (Zic family zinc finger 1)
- BEX3 (brain expressed X-linked 3)
- IFITM1 (interferon induced transmembrane protein 1)
- TNS3 (tensin 3)
- HOPX (HOP homeobox)
- DLK1 (delta like non-canonical Notch ligand 1)
- SELENOP (selenoprotein P)
- VDAC1 (voltage dependent anion channel 1)
- KRT1 (keratin 1)
- 1060P11.3
- F3 (coagulation factor III, tissue factor)
